Organism: Homo sapiens
Source: Harmonizome dataset Tahoe Therapeutics Tahoe 100M Perturbation Atlas
Set type: drug perturbation
Association: gene-drug perturbation associations by differential expression of gene following drug perturbation
Measurement: gene expression by RNA-seq

Increased expression (100):
- TFPI2 (tissue factor pathway inhibitor 2)
- TXNRD1 (thioredoxin reductase 1)
- HSP90AA1 (heat shock protein 90 alpha family class A member 1)
- PM20D1 (peptidase M20 domain containing 1)
- NPM1 (nucleophosmin 1)
- RPL19 (ribosomal protein L19)
- TM4SF1 (transmembrane 4 L six family member 1)
- TMSB10 (thymosin beta 10)
- NQO1 (NAD(P)H quinone dehydrogenase 1)
- PTMA (prothymosin alpha)
- DYNC1H1 (dynein cytoplasmic 1 heavy chain 1)
- RPS4Y1 (ribosomal protein S4 Y-linked 1)
- HNRNPA2B1 (heterogeneous nuclear ribonucleoprotein A2/B1)
- RPL23 (ribosomal protein L23)
- ASPH (aspartate beta-hydroxylase)
- YWHAE (tyrosine 3-monooxygenase/tryptophan 5-monooxygenase activation protein epsilon)
- RPL7 (ribosomal protein L7)
- PABPC1 (poly(A) binding protein cytoplasmic 1)
- CCT5 (chaperonin containing TCP1 subunit 5)
- HNRNPA1 (heterogeneous nuclear ribonucleoprotein A1)
- CYP24A1 (cytochrome P450 family 24 subfamily A member 1)
- RPS29 (ribosomal protein S29)
- PDE4D (phosphodiesterase 4D)
- GRAMD1B (GRAM domain containing 1B)
- ERRFI1 (ERBB receptor feedback inhibitor 1)
- NAP1L1 (nucleosome assembly protein 1 like 1)
- MYH9 (myosin heavy chain 9)
- EEF1A1 (eukaryotic translation elongation factor 1 alpha 1)
- RPL36 (ribosomal protein L36)
- RPS19 (ribosomal protein S19)
- AP2B1 (adaptor related protein complex 2 subunit beta 1)
- ITGB1 (integrin subunit beta 1)
- RPS12 (ribosomal protein S12)
- RPL18 (ribosomal protein L18)
- RPL8 (ribosomal protein L8)
- CXCL8 (C-X-C motif chemokine ligand 8)
- DNAJC5 (DnaJ heat shock protein family (Hsp40) member C5)
- CALM2 (calmodulin 2)
- RPL3 (ribosomal protein L3)
- HSPD1 (heat shock protein family D (Hsp60) member 1)
- RPL36A (ribosomal protein L36a)
- RPS3 (ribosomal protein S3)
- SERF2 (small EDRK-rich factor 2)
- KLF6 (KLF transcription factor 6)
- CSDE1 (cold shock domain containing E1)
- DDX5 (DEAD-box helicase 5)
- CYP1B1 (cytochrome P450 family 1 subfamily B member 1)
- RPS21 (ribosomal protein S21)
- RPS25 (ribosomal protein S25)
- YWHAZ (tyrosine 3-monooxygenase/tryptophan 5-monooxygenase activation protein zeta)
- SPTBN1 (spectrin beta, non-erythrocytic 1)
- CCL2 (C-C motif chemokine ligand 2)
- RPS7 (ribosomal protein S7)
- NCEH1 (neutral cholesterol ester hydrolase 1)
- HSPA8 (heat shock protein family A (Hsp70) member 8)
- RPS5 (ribosomal protein S5)
- ADGRG6 (adhesion G protein-coupled receptor G6)
- SMAD3 (SMAD family member 3)
- SRSF1 (serine and arginine rich splicing factor 1)
- SSB (small RNA binding exonuclease protection factor La)
- XPO1 (exportin 1)
- FAT1 (FAT atypical cadherin 1)
- ROMO1 (reactive oxygen species modulator 1)
- CALR (calreticulin)
- RPS27A (ribosomal protein S27a)
- SUPT16H (SPT16 homolog, facilitates chromatin remodeling subunit)
- RPS11 (ribosomal protein S11)
- THBS1 (thrombospondin 1)
- HNRNPU (heterogeneous nuclear ribonucleoprotein U)
- MKI67 (marker of proliferation Ki-67)
- DST (dystonin)
- UBC (ubiquitin C)
- APP (amyloid beta precursor protein)
- UPP1 (uridine phosphorylase 1)
- CAVIN1 (caveolae associated protein 1)
- EIF4A1 (eukaryotic translation initiation factor 4A1)
- RPL32 (ribosomal protein L32)
- RPL7A (ribosomal protein L7a)
- RPL17-C18orf32 (RPL17-C18orf32 readthrough)
- SFTPA2 (surfactant protein A2)
- MBNL1 (muscleblind like splicing regulator 1)
- BICC1 (BicC family RNA binding protein 1)
- BHLHE40 (basic helix-loop-helix family member e40)
- GSTP1 (glutathione S-transferase pi 1)
- CANX (calnexin)
- KARS1 (lysyl-tRNA synthetase 1)
- RPL13A (ribosomal protein L13a)
- RPS15 (ribosomal protein S15)
- GOLT1B (golgi transport 1B)
- DGKD (diacylglycerol kinase delta)
- SLC25A5 (solute carrier family 25 member 5)
- FBL (fibrillarin rRNA 2'-O-methyltransferase)
- RPS10 (ribosomal protein S10)
- RPS16 (ribosomal protein S16)
- RPL4 (ribosomal protein L4)
- NOB1 (NIN1 (RPN12) binding protein 1 homolog)
- AKR1B1 (aldo-keto reductase family 1 member B)
- FAU (FAU ubiquitin like and ribosomal protein S30 fusion)
- MTHFD2 (methylenetetrahydrofolate dehydrogenase (NADP+ dependent) 2, methenyltetrahydrofolate cyclohydrolase)
- HYOU1 (hypoxia up-regulated 1)

Decreased expression (100):
MT2A ERO1A FTH1 IGF2 ROBO2 POTEF PARD3 NFAT5 IGFBP3 PITPNC1 HLA-B GAPDH ARIH1 RBM25 VIM RPL35A P4HB POLR2A GLG1 GPRC5A ANKRD11 NDRG1 FBXO11 PDIA3 RPLP1
DOCK4 EIF1 HLA-A UGCG ZC3HAV1 COPA KTN1 CMIP NF1 RAB1A CCL5 LOC102724023 PYGL GGNBP2 RAD51B ZNF207 STAT3 SMURF2 IL6 SAMD4A MATR3 RAB7A ASH1L ACBD3 PTK2
ZSWIM6 RNF145 CD44 WAC TMOD3 MKLN1 RICTOR SNX14 ACTG1 MAP4K4 ALCAM ANKHD1 COXFA4L3 ARID4B DIP2B NLK BASP1 DOCK5 PTPN12 IMMP2L EGR1 FBXL20 LGALS1 TERF2IP SERPINE2
ANGPTL4 SVIL IFIT2 ARID2 PUM2 SEPTIN7 SEC31A ATP5F1B MIS18BP1 NIPBL GNAS LGALS3BP ARMH4 NR3C1 TRA2A ZNF451 S100A6 CDK2AP2 COG5 GOLGA4 GBE1 HLA-E CHD9 EGFR ZEB1

Gene list: Canagliflozin_NCI-H2030
Canagliflozin perturbation in NCI-H2030 cell line (Tahoe Therapeutics)
